# amitriptyline-167

Organism: Homo sapiens
Source: Harmonizome dataset CMAP Signatures of Differentially Expressed Genes for Small Molecules
Set type: small molecule perturbation
Association: gene-small molecule associations by differential expression of gene following small molecule perturbation
Measurement: gene expression by microarray

Increased expression (100):
- AGGF1 (angiogenic factor with G-patch and FHA domains 1)
- AGMAT (agmatinase (putative))
- AKT3 (AKT serine/threonine kinase 3)
- APAF1 (apoptotic peptidase activating factor 1)
- ATF6 (activating transcription factor 6)
- ATP13A3 (ATPase 13A3)
- BBC3 (BCL2 binding component 3)
- BMP5 (bone morphogenetic protein 5)
- BTN2A1 (butyrophilin subfamily 2 member A1)
- C1orf105 (chromosome 1 open reading frame 105)
- CAMK2A (calcium/calmodulin dependent protein kinase II alpha)
- CDC42BPA (CDC42 binding protein kinase alpha)
- CDK19 (cyclin dependent kinase 19)
- CES3 (carboxylesterase 3)
- CHN2 (chimerin 2)
- CIDEB (cell death inducing DFFA like effector b)
- CLEC11A (C-type lectin domain containing 11A)
- CLSTN2 (calsyntenin 2)
- CLTCL1 (clathrin heavy chain like 1)
- COCH (cochlin)
- COLGALT2 (collagen beta(1-O)galactosyltransferase 2)
- CPA3 (carboxypeptidase A3)
- CREB3L1 (cAMP responsive element binding protein 3 like 1)
- CYP2A6 (cytochrome P450 family 2 subfamily A member 6)
- CYP4A11 (cytochrome P450 family 4 subfamily A member 11)
- DDR1-DT (DDR1 divergent transcript)
- DENND2B (DENN domain containing 2B)
- DNASE1L3 (deoxyribonuclease 1L3)
- DRD2 (dopamine receptor D2)
- DRP2 (dystrophin related protein 2)
- FASTKD4 (FASTK mitochondrial RNA regulator 4)
- FCAR (Fc alpha receptor)
- FSCN3 (fascin actin-bundling protein 3)
- GGA2 (golgi associated, gamma adaptin ear containing, ARF binding protein 2)
- GP1BA (glycoprotein Ib platelet subunit alpha)
- GPRC5B (G protein-coupled receptor class C group 5 member B)
- HBB (hemoglobin subunit beta)
- HBBP1 (hemoglobin subunit beta pseudogene 1)
- HOXB7 (homeobox B7)
- HS3ST2 (heparan sulfate-glucosamine 3-sulfotransferase 2)
- HSPB7 (heat shock protein family B (small) member 7)
- IL2RA (interleukin 2 receptor subunit alpha)
- IQCK (IQ motif containing K)
- ISCA1 (iron-sulfur cluster assembly 1)
- IVL (involucrin)
- KLF12 (KLF transcription factor 12)
- KRT2 (keratin 2)
- LARP7 (La ribonucleoprotein 7, transcriptional regulator)
- LGALS14 (galectin 14)
- LINC00574 (long independently transcribed non-coding RNA 574)
- LOC647070
- LUZP4 (leucine zipper protein 4)
- MAP1A (microtubule associated protein 1A)
- MASP2 (MBL associated serine protease 2)
- MBD1 (methyl-CpG binding domain protein 1)
- MEIS3P1 (Meis homeobox 3 pseudogene 1)
- MFSD11 (major facilitator superfamily domain containing 11)
- MIER2 (MIER family member 2)
- MRM1 (mitochondrial rRNA methyltransferase 1)
- MTF2 (metal response element binding transcription factor 2)
- NDUFB8 (NADH:ubiquinone oxidoreductase subunit B8)
- NEBL (nebulette)
- NEU3 (neuraminidase 3)
- NFATC1 (nuclear factor of activated T cells 1)
- OCLM
- OGFOD2 (2-oxoglutarate and iron dependent oxygenase domain containing 2)
- OPTN (optineurin)
- OR2H2 (olfactory receptor family 2 subfamily H member 2)
- PPP1R12A (protein phosphatase 1 regulatory subunit 12A)
- PREX2 (phosphatidylinositol-3,4,5-trisphosphate dependent Rac exchange factor 2)
- PRKCB (protein kinase C beta)
- PRKG2 (protein kinase cGMP-dependent 2)
- R3HDM1 (R3H domain containing 1)
- RAC2 (Rac family small GTPase 2)
- RBL2 (RB transcriptional corepressor like 2)
- RPS2 (ribosomal protein S2)
- RRH (retinal pigment epithelium-derived rhodopsin homolog)
- RUNDC3A (RUN domain containing 3A)
- SCD5 (stearoyl-CoA desaturase 5)
- SCPEP1 (serine carboxypeptidase 1)
- SEMA7A (semaphorin 7A (JohnMiltonHagen blood group))
- SERBP1 (SERPINE1 mRNA binding protein 1)
- SIGLEC6 (sialic acid binding Ig like lectin 6)
- SIK3 (SIK family kinase 3)
- SLCO2A1 (solute carrier organic anion transporter family member 2A1)
- SLN (sarcolipin)
- SPN (sialophorin)
- SYNGR1 (synaptogyrin 1)
- TAS2R1 (taste 2 receptor member 1)
- TCN1 (transcobalamin 1)
- TEAD4 (TEA domain transcription factor 4)
- TMEM115 (transmembrane protein 115)
- TRIM10 (tripartite motif containing 10)
- UTP25 (UTP25 small subunit processome component)
- UTY (ubiquitously transcribed tetratricopeptide repeat containing, Y-linked)
- VRK2 (VRK serine/threonine kinase 2)
- ZER1 (zyg-11 related cell cycle regulator)
- ZHX3 (zinc fingers and homeoboxes 3)
- ZKSCAN3 (zinc finger with KRAB and SCAN domains 3)
- ZNF839 (zinc finger protein 839)

Decreased expression (99):
ABHD3, ABL2, AKIRIN1, ALKBH4, ALPK1, AMN, ARRB2, ATP11B, BAHCC1, BAP1, BPNT2, C1orf159, C1QTNF1, CARS2, CBR3, CCDC85C, CCNL2, CFD, CHEK2, CHST12, CLDN11, CLDN15, CNTFR, COBL, COMMD9,
CST8, DCP1A, DDX31, DECR2, DHRS7B, DLK2, DNAJC3, DYSF, ECM1, EGFL7, EPN1, FAM153A, FKBP10, FLJ11710, FRMD8, GABPA, GASK1B, GDPD3, GLT8D1, GNA12, HIRIP3, HIVEP3, HSD17B3, JOSD1, KDM7A,
KLK8, LRRC42, MAPK3, MECR, MFAP2, MSX1, NDE1, NFKBIE, NUDT1, ONECUT2, PACS1, PCDHB3, PCSK7, PFAS, PFDN1, PGM3, PIK3C2B, PKIA, PLXNB3, PP14571, QDPR, RAB4B, RASSF1, RBMS3, RLBP1,
SGK2, SLC25A28, SLC30A1, SLC66A1, SLC6A4, SLIT2, SNORA21, SNX6, STEEP1, TARBP1, TIMP2, TOE1, TRAPPC14, TSSC4, USB1, VPS39, VPS54, VWA1, WDR7, XPNPEP3, ZDHHC18, ZNF394, ZNF586, ZNRD2
